# BRD-K54256913_MK-1775_HCC515_24_h_10_um

Organism: Homo sapiens
Source: Harmonizome dataset LINCS L1000 CMAP Signatures of Differentially Expressed Genes for Small Molecules
Set type: small molecule perturbation
Association: gene-small molecule associations by differential expression of gene following small molecule perturbation
Measurement: gene expression by L1000 assay

Increased expression (101):
1060P11.3, ACSL1, ALOX5, ANPEP, APOBEC3B, ATF3, BHLHE41, BIRC3, BTG1, CCL2, CCL5, CCN3, CCND2, CENPU, CHI3L1, CLK4, COCH, CPA3, CSRP2, CXCL10, CXCL2, CYP1A1, DLX2, DMXL2, DSC3,
DTL, DUSP1, EIF5, EZH2, F13A1, FOLR1, GADD45A, GSTT1, H1-0, H1-2, H2AC6, H2BC12, H2BC5, HMGCS1, HNRNPH1, ICAM1, IGFBP2, IL32, ISG20, JMJD6, KHDC4, KLK10, KLK11, KLK3, KRT10,
KRT14, KRT17, KRT5, KRT6B, LTF, MAGED1, MAOB, MICALL1, MSMB, NAT1, NEU1, NFKB2, NKX3-1, NTRK2, NUSAP1, OPTN, PAIP1, PHYH, PIK3IP1, PKP1, POLR2L, PPP1R15A, PRPF4, RAE1, RELB,
S100A2, SCGB2A2, SERPINA1, SFTPB, SOD2, SQSTM1, SRSF11, TBX3, TCEAL9, TFAP2A, TIPARP, TM9SF3, TNFAIP3, TNFRSF10B, TNFSF10, TPSAB1, TPSB2, TRA2A, TSC22D3, TUBB2A, TUFT1, TWIST1, TXNIP, TXNL4B, YKT6,
ZNF274

Decreased expression (61):
ACKR3 ACTA2 ADD3 ALDOA ARL4C AUTS2 C1QBP CCDC85B CD200 CD34 CHAC1 CHIC2 COL15A1 COL5A1 CTBP1 CTSZ DACT1 DERA DNMT3A EFHD1 EPCAM FABP4 FABP5 FHOD3 FSTL1
GALNT12 HSPD1 IFITM1 KRT19 LAPTM4B LMO2 LRP8 LRRFIP1 LY6E MDFIC ME2 MMP11 MOCOS MTA1 NUP210 PDE10A PDGFRA PGAM1 PLAAT3 PLCB1 PLCH1 PSAT1 RAB15 REEP5 RGS16
SEPTIN11 SERPINE2 SRPX SYNJ2 TGFBR2 THBS2 TRD TRDV3 TRIB2 VCAN ZNF423
